LJP007 A375 24H-everolimus-1.11
Homo sapiens, Enrichr library LINCS L1000 Chem Pert

Set type: genes differentially expressed after treatment with a drug or compound
Resource: https://clue.io/

Up-regulated or higher (98):
- BEX4 (brain expressed X-linked 4)
- TMSB15A (thymosin beta 15A)
- SFTPB (surfactant protein B)
- TUG1 (taurine up-regulated 1)
- MAFF (MAF bZIP transcription factor F)
- DUSP6 (dual specificity phosphatase 6)
- SYT17 (synaptotagmin 17)
- C14orf132 (chromosome 14 open reading frame 132)
- SSR4 (signal sequence receptor subunit 4)
- MOAP1 (modulator of apoptosis 1)
- MAGED1 (MAGE family member D1)
- SRSF6 (serine and arginine rich splicing factor 6)
- YBX3 (Y-box binding protein 3)
- DPYSL3 (dihydropyrimidinase like 3)
- WDTC1 (WD and tetratricopeptide repeats 1)
- BTG1 (BTG anti-proliferation factor 1)
- IRS1 (insulin receptor substrate 1)
- ANK3 (ankyrin 3)
- TRIM2 (tripartite motif containing 2)
- NPEPL1 (aminopeptidase like 1)
- CFD (complement factor D)
- TPM1 (tropomyosin 1)
- HTATIP2 (HIV-1 Tat interactive protein 2)
- STK38L (serine/threonine kinase 38 like)
- EMP2 (epithelial membrane protein 2)
- RHOV (ras homolog family member V)
- CDKN1B (cyclin dependent kinase inhibitor 1B)
- ARID1A (AT-rich interaction domain 1A)
- CHPT1 (choline phosphotransferase 1)
- NPDC1 (neural proliferation, differentiation and control 1)
- ZDHHC11 (zDHHC palmitoyltransferase 11)
- ISG20 (interferon stimulated exonuclease gene 20)
- NREP (neuronal regeneration related protein)
- BEX1 (brain expressed X-linked 1)
- GABBR2 (gamma-aminobutyric acid type B receptor subunit 2)
- IGHD (immunoglobulin heavy constant delta)
- POSTN (periostin)
- TUBA1A (tubulin alpha 1a)
- RNF128 (ring finger protein 128)
- BEX3 (brain expressed X-linked 3)
- DEPTOR (DEP domain containing MTOR interacting protein)
- CEMIP (cell migration inducing hyaluronidase 1)
- ETV5 (ETS variant transcription factor 5)
- NRN1 (neuritin 1)
- MAOA (monoamine oxidase A)
- GPRC5A (G protein-coupled receptor class C group 5 member A)
- CADPS2 (calcium dependent secretion activator 2)
- LAMP3 (lysosome associated membrane protein 3)
- EMP1 (epithelial membrane protein 1)
- FABP7 (fatty acid binding protein 7)
- SPTSSA (serine palmitoyltransferase small subunit A)
- TST (thiosulfate sulfurtransferase)
- NAV2 (neuron navigator 2)
- GSPT2 (G1 to S phase transition 2)
- SYNM (synemin)
- SYNE2 (spectrin repeat containing nuclear envelope protein 2)
- BHLHE41 (basic helix-loop-helix family member e41)
- CSRP1 (cysteine and glycine rich protein 1)
- STX1A (syntaxin 1A)
- GABRP (gamma-aminobutyric acid type A receptor subunit pi)
- ALDH6A1 (aldehyde dehydrogenase 6 family member A1)
- DST (dystonin)
- CARMIL1 (capping protein regulator and myosin 1 linker 1)
- DDAH1 (dimethylarginine dimethylaminohydrolase 1)
- DYNLT3 (dynein light chain Tctex-type 3)
- FXYD3 (FXYD domain containing ion transport regulator 3)
- PLCB4 (phospholipase C beta 4)
- KLHDC2 (kelch domain containing 2)
- ARMCX2 (armadillo repeat containing X-linked 2)
- ETV1 (ETS variant transcription factor 1)
- HSD17B6 (hydroxysteroid 17-beta dehydrogenase 6)
- MYH10 (myosin heavy chain 10)
- TSPAN7 (tetraspanin 7)
- COBL (cordon-bleu WH2 repeat protein)
- CD55 (CD55 molecule (Cromer blood group))
- ALDOA (aldolase, fructose-bisphosphate A)
- R3HDM2 (R3H domain containing 2)
- TPD52L1 (TPD52 like 1)
- ZBTB18 (zinc finger and BTB domain containing 18)
- THBS2 (thrombospondin 2)
- QPCT (glutaminyl-peptide cyclotransferase)
- APOD (apolipoprotein D)
- FBN1 (fibrillin 1)
- VCAN (versican)
- ADO (2-aminoethanethiol dioxygenase)
- NIPSNAP1 (nipsnap homolog 1)
- MID1 (midline 1)
- ENTREP1 (endosomal transmembrane epsin interactor 1)
- IRS2 (insulin receptor substrate 2)
- CREB1 (cAMP responsive element binding protein 1)
- SORBS2 (sorbin and SH3 domain containing 2)
- FOXN3 (forkhead box N3)
- NELL2 (neural EGFL like 2)
- TCEAL4 (transcription elongation factor A like 4)
- WEE1 (WEE1 G2 checkpoint kinase)
- KRT19 (keratin 19)
- SHROOM2 (shroom family member 2)
- PDCD4 (programmed cell death 4)

Down-regulated or lower (51):
PRKCD, MLF1, ADISSP, EPHA3, IL32, PRKACB, SLC2A5, HMOX1, USP1, PKM, WT1, CTSC, EMX2, PSAT1, MECOM, PLOD2, IL17RB, HSPB8, MMP9, ABCG2, ITGAV, ADGRA3, RPS6KA1, TYMS, GRWD1,
NDRG1, CST7, VCAM1, HLA-DQA1, IL18, CYTL1, GMDS, HOXA5, BCHE, SLC16A3, EDNRB, FAM162A, CDA, GUCY1B1, PGAM1, DSE, RHOB, DNAJB1, USP7, ENPP2, CCL19, SEMA3C, BCL2A1, ALDOC, HCK,
PTGDS
